Gene list: BRD-K23875128_Rho kinase inhibitor III [rockout]_A549_6.0_h_10.0_um
Species: Homo sapiens
Database: Harmonizome dataset LINCS L1000 CMAP Signatures of Differentially Expressed Genes for Small Molecules
Set type: small molecule perturbation
Association: gene-small molecule associations by differential expression of gene following small molecule perturbation
Measurement: gene expression by L1000 assay

Increased expression (66):
- DUSP1 (dual specificity phosphatase 1)
- CP (ceruloplasmin)
- CILP (cartilage intermediate layer protein)
- MCL1 (MCL1 apoptosis regulator, BCL2 family member)
- GLUL (glutamate-ammonia ligase)
- NFKBIA (NFKB inhibitor alpha)
- PRKCD (protein kinase C delta)
- CITED2 (Cbp/p300 interacting transactivator with ED-rich tail 2)
- SPOCK1 (SPARC (osteonectin), cwcv and kazal like domains proteoglycan 1)
- CRIP1 (cysteine rich protein 1)
- FAP (fibroblast activation protein alpha)
- TFAP2B (transcription factor AP-2 beta)
- EMP1 (epithelial membrane protein 1)
- POSTN (periostin)
- CYB561 (cytochrome b561)
- MAOB (monoamine oxidase B)
- TXNIP (thioredoxin interacting protein)
- DNAJB1 (DnaJ heat shock protein family (Hsp40) member B1)
- STOM (stomatin)
- GSDME (gasdermin E)
- PSCA (prostate stem cell antigen)
- SLC39A14 (solute carrier family 39 member 14)
- DEPP1 (DEPP autophagy regulator 1)
- COL10A1 (collagen type X alpha 1 chain)
- EFHD1 (EF-hand domain family member D1)
- MT1X (metallothionein 1X)
- NNMT (nicotinamide N-methyltransferase)
- SAP30 (Sin3A associated protein 30)
- SLC16A3 (solute carrier family 16 member 3)
- SAT1 (spermidine/spermine N1-acetyltransferase 1)
- MT1F (metallothionein 1F)
- ZBTB16 (zinc finger and BTB domain containing 16)
- MT1M (metallothionein 1M)
- EFEMP1 (EGF-like fibulin extracellular matrix protein 1)
- CDKN1A (cyclin dependent kinase inhibitor 1A)
- PDLIM1 (PDZ and LIM domain 1)
- EZR (ezrin)
- OSBPL1A (oxysterol binding protein like 1A)
- MT1E (metallothionein 1E)
- 1060P11.3
- FKBP5 (FKBP prolyl isomerase 5)
- MFAP5 (microfibril associated protein 5)
- KLF9 (KLF transcription factor 9)
- S100A2 (S100 calcium binding protein A2)
- SERPINE1 (serpin family E member 1)
- PER1 (period circadian regulator 1)
- SOD2 (superoxide dismutase 2)
- GADD45A (growth arrest and DNA damage inducible alpha)
- PDK4 (pyruvate dehydrogenase kinase 4)
- GLRX (glutaredoxin)
- CRYBG1 (crystallin beta-gamma domain containing 1)
- TSC22D3 (TSC22 domain family member 3)
- S100A10 (S100 calcium binding protein A10)
- RGS2 (regulator of G protein signaling 2)
- MAOA (monoamine oxidase A)
- ZFP36 (ZFP36 zinc finger CCCH-type)
- VCAN (versican)
- THBS2 (thrombospondin 2)
- MT2A (metallothionein 2A)
- C3 (complement C3)
- GADD45B (growth arrest and DNA damage inducible beta)
- CEBPD (CCAAT enhancer binding protein delta)
- ASPN (asporin)
- SGK1 (serum/glucocorticoid regulated kinase 1)
- CAPN2 (calpain 2)
- ACTA2 (actin alpha 2, smooth muscle)

Decreased expression (49):
- ALOX5 (arachidonate 5-lipoxygenase)
- ANXA3 (annexin A3)
- ARL4C (ARF like GTPase 4C)
- CCL2 (C-C motif chemokine ligand 2)
- CCNB2 (cyclin B2)
- CDH1 (cadherin 1)
- CEACAM6 (CEA cell adhesion molecule 6)
- CXCL1 (C-X-C motif chemokine ligand 1)
- CXCL12 (C-X-C motif chemokine ligand 12)
- CXCL3 (C-X-C motif chemokine ligand 3)
- CXCL8 (C-X-C motif chemokine ligand 8)
- DST (dystonin)
- DUSP4 (dual specificity phosphatase 4)
- FLRT2 (fibronectin leucine rich transmembrane protein 2)
- FOSL1 (FOS like 1, AP-1 transcription factor subunit)
- HHEX (hematopoietically expressed homeobox)
- HMOX1 (heme oxygenase 1)
- HPGD (15-hydroxyprostaglandin dehydrogenase)
- ID4 (inhibitor of DNA binding 4)
- IER3 (immediate early response 3)
- IGFBP3 (insulin like growth factor binding protein 3)
- ITPRID2 (ITPR interacting domain containing 2)
- LAPTM4B (lysosomal protein transmembrane 4 beta)
- LBH (LBH regulator of Wnt signaling pathway)
- LGR5 (leucine rich repeat containing G protein-coupled receptor 5)
- MAP7 (microtubule associated protein 7)
- MATN2 (matrilin 2)
- NDRG4 (NDRG family member 4)
- NR0B1 (nuclear receptor subfamily 0 group B member 1)
- NRG1 (neuregulin 1)
- OLFM4 (olfactomedin 4)
- P3H2 (prolyl 3-hydroxylase 2)
- PTGS1 (prostaglandin-endoperoxide synthase 1)
- PTGS2 (prostaglandin-endoperoxide synthase 2)
- PTN (pleiotrophin)
- QPCT (glutaminyl-peptide cyclotransferase)
- RAP1GAP (RAP1 GTPase activating protein)
- RELB (RELB proto-oncogene, NF-kB subunit)
- RUBCNL (rubicon like autophagy enhancer)
- SCG5 (secretogranin V)
- SCGB1D2 (secretoglobin family 1D member 2)
- SCGB2A1 (secretoglobin family 2A member 1)
- SLC7A11 (solute carrier family 7 member 11)
- TCF4 (transcription factor 4)
- TCN1 (transcobalamin 1)
- TENT5A (terminal nucleotidyltransferase 5A)
- TNNT1 (troponin T1, slow skeletal type)
- VAV3 (vav guanine nucleotide exchange factor 3)
- WT1 (WT1 transcription factor)
